Organism: Homo sapiens
Source: Enrichr library LINCS L1000 Chem Pert
Set type: genes differentially expressed after treatment with a drug or compound
Resource: https://clue.io/

Up-regulated or higher (72):
TSPAN6, GULP1, CDKN1B, CITED2, FBLN1, ZMYND8, PIK3R1, CCL5, MAN1A1, PDK4, CCNG2, PRKCH, CHN1, PELI2, DIAPH2, TMT1A, PDGFRL, TPD52L1, MMP1, CAV1, CFD, PAPSS2, EFEMP1, NUPR1, C1S,
GJA1, GRB7, TRIM2, RPS4Y1, CDH11, H2AZ2, MGP, TSC22D3, SLC38A2, TOB1, GPX4, RARRES1, GLUL, CD99, CLDN1, CHIC2, RB1CC1, OPN3, PEX11A, BASP1, CENPU, IGFBP2, STAR, CD55, S100A7,
HBP1, BTG1, KRT23, SESN1, PPL, PSIP1, APOD, PBX1, FGFR2, HLA-DQA1, TRAM1, FOS, HOXA5, ARFGEF1, F11R, CLU, RRAS2, DUSP1, SFRP1, KRT15, OLFM1, CBLB

Down-regulated or lower (40):
IL1B, KCTD12, S100A12, ALDH1A3, HSPH1, QPCT, EGR2, HMGA2, DLC1, FOSL1, CFI, DNTTIP2, DNAJA1, G0S2, TNC, MTERF3, FAM30A, IL13RA2, IFI44L, LRRN3, ZNF512B, KLF10, ELK3, SPARC, IFI6,
TIMP3, HSPA1A, BHLHE40, SPP1, CXCL8, IFI44, PPIF, IER3, MX1, GNAS, LEPR, DKK3, EFNB2, SLC1A4, HBEGF

Gene set: LJP006 MCF10A 3H-GDC-0941-0.37
